CPC004 VCAP 24H-trimipramine maleate salt-10.0
Homo sapiens, Enrichr library LINCS L1000 Chem Pert

Set type: genes differentially expressed after treatment with a drug or compound
Resource: https://clue.io/

Up-regulated or higher (19):
- AKT1 (AKT serine/threonine kinase 1)
- APOE (apolipoprotein E)
- APRT (adenine phosphoribosyltransferase)
- ARHGAP28 (Rho GTPase activating protein 28)
- BATF (basic leucine zipper ATF-like transcription factor)
- CA12 (carbonic anhydrase 12)
- CACYBP (calcyclin binding protein)
- CBFA2T2 (CBFA2/RUNX1 partner transcriptional co-repressor 2)
- CDK10 (cyclin dependent kinase 10)
- CDK2 (cyclin dependent kinase 2)
- CHRDL1 (chordin like 1)
- DNAJC9 (DnaJ heat shock protein family (Hsp40) member C9)
- ECEL1 (endothelin converting enzyme like 1)
- EP400 (E1A binding protein p400)
- GHR (growth hormone receptor)
- MSH6 (mutS homolog 6)
- NAXD (NAD(P)HX dehydratase)
- NEU2 (neuraminidase 2)
- NOTCH1 (notch receptor 1)

Down-regulated or lower (20):
- ADAP1 (ArfGAP with dual PH domains 1)
- ARMCX6 (armadillo repeat containing X-linked 6)
- ATP6V1A (ATPase H+ transporting V1 subunit A)
- BTD (biotinidase)
- CDH18 (cadherin 18)
- DPYD (dihydropyrimidine dehydrogenase)
- FRAT2 (FRAT regulator of Wnt signaling pathway 2)
- IKBKB (inhibitor of nuclear factor kappa B kinase subunit beta)
- NOX1 (NADPH oxidase 1)
- NPY (neuropeptide Y)
- OPLAH (5-oxoprolinase, ATP-hydrolysing)
- OXA1L (OXA1L mitochondrial inner membrane insertase)
- OXCT1 (3-oxoacid CoA-transferase 1)
- P4HA2 (prolyl 4-hydroxylase subunit alpha 2)
- POLD4 (DNA polymerase delta 4, accessory subunit)
- PRDM16 (PR/SET domain 16)
- ST7 (suppression of tumorigenicity 7)
- TERF2IP (TERF2 interacting protein)
- TRAM2 (translocation associated membrane protein 2)
- USP7 (ubiquitin specific peptidase 7)
